Organism: Mus musculus
Source: Enrichr library RNAseq Automatic GEO Signatures Mouse
Set type: genes differentially expressed between conditions of a GEO RNA-seq study

Up-regulated or higher (250):
Arid4a, Pikfyve, Dnaaf9, Kif1b, Golgb1, Slc12a2, Zswim3, Aff1, Dnajb14, Gm9519, Kctd3, Neo1, Prkn, Macf1, E130114P18Rik, Mfsd1, Ina, Lepr, Lsm1, Ing4, Zfp997, Thap12, Galnt9, Gm29666, Btbd9,
Pdzd8, Zfp993, Ptgfrn, Triobp, Syt1, Mlx, Iqgap1, Tcfl5, Abcd4, Topors, Bltp1, Zfp606, Haus1, Tcaf1, Iscu, Ints6, Fgfr1op2, Fgf9, Ccdc117, Appbp2, Efr3b, Arf3, Amd1, Pola2, Afap1,
Ube3c, Spam1, Fbxl6, Snapin, Rassf5, Gm44133, Pou2af2, Stag1, Vmn1r139, Styx-ps, Rapgef2, Taf4b, Kifc3, Fam98a, Mt1, Exosc2, Gli2, Espl1, Spopl, Cox4i2, Ctnnd1, Dnaaf5, Efcab12, Zfp600, Trim30d,
Brd2, Gm5113, Med13, Phactr3, Mpv17l, Churc1, Krt71, Gipc2, Map4, Sidt1, Ppm1l, Csf1, Cdc37l1, Fer1l6, Pde10a, Cdo1, Ruvbl1, Abl1, Ccp110, Tac2, Plxna2, Rbm44, Sash1, Gls, Tet2,
Ust, Abtb2, Adpgk, Gata3, Cyp39a1, Ccne2, Rpl34-ps1, Stard4, Rex2, Ank3, Tut7, Tekt2, Mbtd1, Or5d44, Nt5c3, Zfp992, Atpsckmt, Col19a1, Acsl3, Flot1, AC132444.1, Nampt, Zan, Ighg1, Psg17,
Nup188, Gmeb1, Gapdh, Ftl1, Rcc2, Hpse, H2-T23, Grm2, Ahnak, Cd7, Ppp1cb, Hjurp, Nsmce3, Trim62, Trav9-4, Zfp957, Frmd4a, Tardbp, Sirt1, Lig4, Spg21, Golph3, RP24-96C7.1, H2-T22, Smad3,
E2f2, Itga6, Zbtb2, Ube2q2, Kera, Isl2, Acox1, Cnot12, Uba52, Igf2r, Svil, Macir, Cbfa2t3, Akr1c21, GM20678, Gm10340, C1qtnf12, Tars3, Psg16, Pabpc1, Muc4, Tnpo3, Fyco1, Crls1, Zfp101,
Myot, Gm15091, BC051019, Mrpl9, Lyn, Nlrp4e, Zfp998, Yy2, Efna1, Sos2, Ca10, Trim27, Gm13058, Hsph1, Dhx32, Unc13d, Eloa, Exoc5, Pdzrn4, Ift54, Spint1, Dnmt3a, Foxo1, Ikbkb, 1700066M21Rik,
Gm13100, Pcdh9, Rnaset2a, Zscan26, Kctd5, Fndc3b, Trpm2, Fkbp1a, Gpd2, RP23-7L11.8, Angptl2, Synrg, Olfm1, H2az1, Cript, Qki, Dennd4c, Rasal2, Cdc50b, Dusp1, Ms4a6d, Ppp1r14b, Gm8203, Dgke, Polr3e,
Robo1, Trim28, Tbc1d22a, Pdha2, Hnrnpab, Arl13b, Nphp3, Chst7, Sack1d, Dcaf5, Pdpn, Shmt1, B020011L13Rik, Tgfbr3, Armc3, Ptpn12, Eif2ak1, GM29106, Fbxl12, Arhgap11a, Ddx6, Cep78, Ldlrad3, St18, Nfatc1

Down-regulated or lower (250):
AC125149.3, AC132444.2, AC132444.4, AC133103.6, Acd, Actl6a, Adgrb3, Adprm, AI987944, Ak6, Anapc16, Arhgef39, Arid5b, Aspm, Auh, Bbs4, Bbs7, Bmp15, Bpgm, Btf3l4, Btg4, Btk, C330018D20Rik, C87499, C87977,
Capza1-ps1, Cpb1, Ccdc47, Ccdc85a, Cd160, Cd164l2, Cd1d1, Cd55, Cdc23, Cfap210, CH25-588N10.2, Cldn34b2, Clvs2, Cmtm8, Cnih1, Cnn1, Cnot7, Cnpy4, Commd3, Cops4, Cth, Cyria, Dab2, Dapp1, Degs1l,
Dnajb4, Dnajc19, Dnajc7, Dppa3, Eef1e1, Ehf, Eif3j1, Elmod2, Emb, Epha3, Etl4, Exoc6, Exosc8, F13b, Fam13c, Fbxl17, Fbxo9, Fbxw14, Fbxw15, Fbxw18, Fbxw19, Fbxw21, Fbxw22, Fbxw24, Fbxw26,
Fbxw28, Foxo3, Frk, Fsd1l, Ftdc1, Gdf9, Glmn, Gm12543, Gm2042, Gm8801, Gmnn, Gna14, Gnpnat1, Gtf2a1, Gtf2b, Gyg1, H2af-ps2, Hormad1, Htr5a, Ifitm3, Il1rap, Itgb1bp1, Jag1, Khdc1b, Kif2a,
Knstrn, L3mbtl3, Lamtor5, Dld, Lin37, Litaf, Lmo3, Lrp1b, Lypla1, Lyplal1, Magohb, Mansc1, Mat2b, Mbd3l2, Mdm4, Meis2, Mfap1b, Mkln1, Mnd1, Mrps14, Mthfs, Mthfsl, Mtpap, Myef2, Myh9,
Nav3, Ncoa1, Neil3, Nexn, Nfe2l2, Ngly1, Nit2, Nkiras1, Nlrc4, Nlrp4a, Nlrp4b, Nlrp9c, Nmd3, Nsmce2, Nup98, Oog1, Oosp1, Oosp2, Oosp3, Or10ad1c, Or2t45, Orc4, Orc5, Ormdl1, Pcgf1,
Pdcd2l, Pde6d, Pla2g4c, Plpp1, Pls1, Polr2g, Popdc2, Pparg, Ppip5k2, Pramel51, Prg4, Prr18, Prr32, Prrc1, Psma5, Pstpip2, Lars1, Ptpro, Qrfprl, Rbm12b2, Rbm26, Rbx1, Rdh1, Rdx, Rfk,
Rgn, Rimklb, Rims1, Rpgrip1, Rpl17, Rpl34, Rpl5, Rps15a, Rps3a2, Rps3a3, Sap18b, Scpep1, Sdha, Seh1l, Selp, Septin14, Serpini1, Sf3a3, Sfr1, Sgo2b, Shcbp1l, Slc12a6, Slc25a17, Slc25a31, Slc25a5,
Slc4a10, Slc6a15, Smim11, Sms, Smu1, Spag1, Spin1, Stat4, Strn, Sumo1, Sycp1, Sypl1, Tbl1xr1, Tcf4, Tcl1b1, Tcl1b5, Tex16, Tex30, Tfb1m, Tll1, Tmem128, Tmem14c, Tmem41b, Tmem74, Tnfaip8,
Tram1, Trappc1, Trappc2, Trappc2b, Trib2, Triqk, Tsga10, Ttc41, Txnip, Ubc, Ube2d3, Ugcg, Uggt2, Umodl1, Uts2b, Vta1, Wdr36, Ywhae, Zbtb46, Zc3hav1, Zcchc10, Zcchc7, Zfp655, Zfp942, Zscan21

Gene set: Hira-Ko Mii Oocytes Zp3-Cre GSE73381 1
Study: GSE73381
